Organism: Homo sapiens
Source: Harmonizome dataset CMAP Signatures of Differentially Expressed Genes for Small Molecules
Set type: small molecule perturbation
Association: gene-small molecule associations by differential expression of gene following small molecule perturbation
Measurement: gene expression by microarray

Increased expression (99):
- ACTN2 (actinin alpha 2)
- ANGEL2 (angel homolog 2)
- APAF1 (apoptotic peptidase activating factor 1)
- BBC3 (BCL2 binding component 3)
- BCHE (butyrylcholinesterase)
- BTN3A2 (butyrophilin subfamily 3 member A2)
- BTRC (beta-transducin repeat containing E3 ubiquitin protein ligase)
- C1orf159 (chromosome 1 open reading frame 159)
- C1orf54 (chromosome 1 open reading frame 54)
- CA5A (carbonic anhydrase 5A)
- CASP8 (caspase 8)
- CBS (cystathionine beta-synthase)
- CD58 (CD58 molecule)
- CEACAM6 (CEA cell adhesion molecule 6)
- CES3 (carboxylesterase 3)
- CNNM2 (cyclin and CBS domain divalent metal cation transport mediator 2)
- COBL (cordon-bleu WH2 repeat protein)
- CRY2 (cryptochrome circadian regulator 2)
- CYTH1 (cytohesin 1)
- DCAF1 (DDB1 and CUL4 associated factor 1)
- DCAF11 (DDB1 and CUL4 associated factor 11)
- DGKE (diacylglycerol kinase epsilon)
- DHODH (dihydroorotate dehydrogenase (quinone))
- DMRT1 (doublesex and mab-3 related transcription factor 1)
- DOHH (deoxyhypusine hydroxylase)
- DST (dystonin)
- DTX2P1-UPK3BP1-PMS2P11 (DTX2P1-UPK3BP1-PMS2P11 readthrough, transcribed pseudogene)
- EDIL3 (EGF like and discoidin domains 3)
- EDRF1 (erythroid differentiation regulatory factor 1)
- ETV1 (ETS variant transcription factor 1)
- EXOC7 (exocyst complex component 7)
- FAS (Fas cell surface death receptor)
- FBXO22 (F-box protein 22)
- FGF14 (fibroblast growth factor 14)
- FUBP1 (far upstream element binding protein 1)
- FZR1 (fizzy and cell division cycle 20 related 1)
- GSTCD (glutathione S-transferase C-terminal domain containing)
- H4C3 (H4 clustered histone 3)
- HCFC1 (host cell factor C1)
- HEMK1 (HemK methyltransferase 1, mitochondrial release factors N(5)-glutamine)
- ICOSLG (inducible T cell costimulator ligand)
- IFT70A (intraflagellar transport 70A)
- IL12A (interleukin 12A)
- KCNS1 (potassium voltage-gated channel modifier subfamily S member 1)
- LIMK2 (LIM domain kinase 2)
- MAGEA5P (MAGE family member A5, pseudogene)
- MAP1B (microtubule associated protein 1B)
- MAP2K5 (mitogen-activated protein kinase kinase 5)
- MDM4 (MDM4 regulator of p53)
- MIOS (meiosis regulator for oocyte development)
- MST1L (macrophage stimulating 1 like (pseudogene))
- MT3 (metallothionein 3)
- MYO9B (myosin IXB)
- NPR2 (natriuretic peptide receptor 2)
- OAZ3 (ornithine decarboxylase antizyme 3)
- OTULINL (OTU deubiquitinase with linear linkage specificity like)
- P2RX4 (purinergic receptor P2X 4)
- P2RY6 (pyrimidinergic receptor P2Y6)
- PARP6 (poly(ADP-ribose) polymerase family member 6)
- PDGFA (platelet derived growth factor subunit A)
- PHLDB1 (pleckstrin homology like domain family B member 1)
- PLCD1 (phospholipase C delta 1)
- PPP1R3D (protein phosphatase 1 regulatory subunit 3D)
- PRELID3A (PRELI domain containing 3A)
- PRPH2 (peripherin 2)
- PTBP3 (polypyrimidine tract binding protein 3)
- PTPRN2 (protein tyrosine phosphatase receptor type N2)
- PVR (PVR cell adhesion molecule)
- REPS1 (RALBP1 associated Eps domain containing 1)
- RNASEH2B (ribonuclease H2 subunit B)
- RNGTT (RNA guanylyltransferase and 5'-phosphatase)
- RPA4 (replication protein A4)
- RPL23AP32 (ribosomal protein L23a pseudogene 32)
- RRP12 (ribosomal RNA processing 12 homolog)
- S1PR1 (sphingosine-1-phosphate receptor 1)
- SCARB1 (scavenger receptor class B member 1)
- SERPINA1 (serpin family A member 1)
- SMAD4 (SMAD family member 4)
- STK4 (serine/threonine kinase 4)
- STUM (stum, mechanosensory transduction mediator homolog)
- TADA2A (transcriptional adaptor 2A)
- TBX2 (T-box transcription factor 2)
- TET3 (tet methylcytosine dioxygenase 3)
- TFAP2A (transcription factor AP-2 alpha)
- TFAP2C (transcription factor AP-2 gamma)
- THBS3 (thrombospondin 3)
- TJAP1 (tight junction associated protein 1)
- TLN2 (talin 2)
- TMEFF1 (transmembrane protein with EGF like and two follistatin like domains 1)
- TMPRSS15 (transmembrane serine protease 15)
- VAMP1 (vesicle associated membrane protein 1)
- WNK1 (WNK lysine deficient protein kinase 1)
- ZBTB20 (zinc finger and BTB domain containing 20)
- ZC2HC1C (zinc finger C2HC-type containing 1C)
- ZHX3 (zinc fingers and homeoboxes 3)
- ZNF214 (zinc finger protein 214)
- ZNF287 (zinc finger protein 287)
- ZNF573 (zinc finger protein 573)
- ZNF778 (zinc finger protein 778)

Decreased expression (96):
PMCHL1, TMEM212, C1orf21, DSPP, CCDC198, CA9, LY6D, PRSS53, NUP62CL, RAB3IL1, ARHGEF26, TTLL1, FRS3, WNT1, TAB1, NACA2, PLAG1, C5, SCUBE3, ALOX12, IL7, ZNF222, GUCY1A2, IFI44L, YJU2,
KHDRBS2, APBB3, FGF23, POMT2, LMCD1, CD70, SAYSD1, ODF2, CCT6B, SULT1B1, KMT5A, OSBP2, ARMCX4, TIGD6, LYPD3, HHAT, GPR3, RIMBP2, GRM4, KCNJ12, SELENBP1, MMP3, ANXA10, NAG18, BTF3P12,
PPP1R3C, BTF3P11, ADGRE2, LMTK1, BMP15, RNF126P1, RSPH14, H1-3, FRMPD1, APOC4, ERO1B, CASP5, TSNAXIP1, BFSP1, CYP2J2, PDE6C, MICALL2, PRRG2, PLXNB3, FLT4, PDK4, CDON, H3C2, GPC3, OR2F1,
H2BC11, LPAR4, HNRNPA3P1, SLC6A9, LRRK1, RGCC, HSPA1L, SIRT6, GUCY1B2, CINP, ALPK1, NTSR1, ZNF862, ARSB, LYL1, CYBRD1, NAALAD2, PDE8B, PKD1L1-AS1, MBL1P, CYP39A1

Gene set: N-acetyl-L-aspartic acid-4007
